# ZNF749

Organism: Homo sapiens
Source: CM4AI KOLF21J CRISPRi Gene Perturbation Atlas, Harmonizome

Up-regulated genes (216):
SPINK13, MTHFD2, CPA3, GSC2, RNF224, SYTL3, ZDHHC2, CHKB, RNASET2, ITPRID1, GRAPL, TTC38, OR2A1, KCNE4, FAM151A, ART1, IL16, HTR4, GBP6, HSD3B7, LCN12, CCDC83, ABCC11, HAMP, DSG3,
IL17REL, KCNU1, PNMA8C, PCP2, WFDC9, CLDN22, PVALEF, ARHGEF38, ADAMDEC1, TSKS, CLEC19A, KLK14, DLL4, CRTAM, GLRX2, GP1BA, FOSL2, NWD1, PRSS22, LDHAL6A, GPBAR1, IMPG1, VSTM1, NOTCH2NLR, EFHB,
GCM1, GPATCH8, ZMYND15, LDLRAD2, EMX2, PTPN22, UXS1, ZNF467, CSNK2B, TLK2, GML, PHOSPHO1, DBX2, TBC1D26, TCF24, STRC, WFDC6, SPINK4, H2BC3, NEGR1, BOLA2, DRD5, LRRC66, TSPAN19, TRIM10,
MYH6, FAM114A1, CATSPER4, PLA2G4E, LECT2, TDRD6, CTSE, MUC19, CLDN16, STX19, SLC25A34, PCDHGB3, ZNF831, AGK, OPALIN, GOLGA8K, APOL6, TRAP1, AZIN1, LONRF1, NYNRIN, AOX1, CIART, MPL, ST6GALNAC2,
GJB3, HSPA1L, OR52N1, UCN, ARHGEF33, SLC38A3, LGSN, SYNE3, OR13A1, HS1BP3, IRX4, DEFB124, REELD1, CNOT9, PLA2G2C, HLA-G, CXCL2, PPP6R1, H1-6, CEBPZOS, CENPX, EBF2, MDH1, CLEC4D, EXTL1,
RGS2, CD248, LYZL1, PCDHGB4, GLYATL1B, KDM4A, NDUFA13, TDO2, RPL36A, GNA15, OR56A3, TEX38, LRRC10B, SLC39A2, OR3A3, NDRG1, KRT3, HORMAD1, REC114, CXCR6, SQOR, TAS2R3, MRPS14, PVRIG, ART4,
DESI1, IRAG2, APOA2, MS4A6E, DLX2, IHO1, GSC, MORC1, TIMD4, ATG12, ACSM4, TMSB4X, CYP4Z1, PTGS2, MS4A13, SPTAN1, CDH19, CCDC70, SRGN, ANKRD13D, NOBOX, ZNF251, DNAJC4, G6PC1, TBC1D15,
AKNAD1, SLC2A5, GNAT2, BMP6, ERICH4, CLDN5, KRT17, ARHGAP40, TMPRSS12, GARIN1A, ABCG5, ANKRD62, SLC6A2, SUPT20HL2, DDX39A, KMO, TTLL2, RIMBP2, FAM167A, GLOD5, MEIS1, SHISA8, WDR87, PRB3, PPP1R3A,
PNLIPRP1, CELA3B, FAM216A, SMIM28, RNF123, DGAT2L6, IGDCC3, PRR18, ARL14EPL, EXOSC9, IGF2, KCNJ9, ADAMTS18, UNC45B, TMPRSS13, RFPL2
